Organism: Homo sapiens
Source: Enrichr library RummaGEO DrugPerturbations 2025
Set type: genes differentially expressed after treatment with a drug or compound
Resource: https://rummageo.com/

Up-regulated or higher (382):
ABCG1, ABHD18, ABHD3, ABR, ACHE, ADAMTS15, ADNP2, AEN, AIM2, AIRE, AKT2, ALG11, ALG14, AMER2, ANKMY2, ANKRD22, AP3B1, APOE, APTX, AREL1, ARFIP2, ARFRP1, ARHGEF11, ARHGEF19, ARHGEF28,
ASCC3, ASH2L, ATG16L1, ATP2C1, BLVRA, BLZF1, BMAL1, BPGM, BPHL, BRCA2, BRF2, BRIP1, C20orf204, C2CD3, C3orf38, C4orf33, C4orf46, C5orf22, C5orf52, CASC3, CAV3, CCDC77, CCSER2, CD164, CD38,
CD99L2, CDC25C, CDC5L, CDCA5, CDK18, CEACAM6, CFB, CIB2, CMTR1, CNST, COA1, COG6, COL5A3, COMMD1, COX10, COX5A, CROT, CSAG3, CUL1, CWC22, CXCL11, CXCL9, DDX52, DHX58, DLGAP3,
DYNLT1, EBF4, ECHS1, EIF2B2, EIF2S3B, EIF4E2, ELL3, ELMO2, ENDOD1, ENTHD1, ETFDH, ETV7, EXOG, EXOSC1, EXOSC9, EXPH5, FAM219A, FAM78B, FBXO10, FBXO22, FBXO5, FBXO6, FBXO7, FERRY3, FIBP,
FKBP1A, FKBP1B, FOXD1, FOXP4, GALNT2, GALT, GBP4, GBP5, GBP6, GCH1, GJA4, GJB4, GNG5, GOSR2, GPA33, GPIHBP1, GPR180, GRM7, GTSE1, GUCD1, HABP4, HAND1, HAPLN3, HDAC11, HES5,
HESX1, HIRA, HLA-F, HPCAL1, HSDL2, HSPB1, HTR3E, HTR6, HYCC1, IFI16, IL17RD, INO80, INTS13, KCTD19, KIF3C, KL, KLHDC7B, KPTN, L2HGDH, LGMN, LHFPL6, LIFR, LPCAT1, LRSAM1, LSM11,
LY6D, LYN, LYRM1, MAGEB1, MAGED2, MAP3K13, MASTL, MATN2, MBOAT1, MED22, MELK, METTL14, METTL2A, MFN2, MIER2, MRPL12, MRPL32, MRPL40, MSN, MSRB3, MTERF3, MTFR1L, MTMR1, MTRF1L, MTSS2,
MYH6, MYH7, MYL9, MYO9B, MYOZ1, NAE1, NAPG, NAPSA, NDUFA9, NDUFAF4, NEDD1, NETO2, NEURL3, NFKBIZ, NKX3-1, NLRP3, NMI, NOC3L, NOL9, NPFFR1, NPLOC4, NPPC, NR2E3, NR5A2, NT5C3A,
NTN1, NUB1, NUDCD1, NUP160, OAF, ODR4, OPRD1, PAGE2, PANK4, PARD3, PCTP, PEX14, PEX26, PFAS, PGAM4, PGAP1, PI4K2B, PIGH, PJA1, PLAAT2, PML, PMP22, PNMA8C, PNPLA1, PNPO,
POLDIP3, POMP, POTEB3, PPM1K, PPME1, PPP2R1B, PPP3CC, PRAG1, PRAME, PRMT7, PRPF6, PRRG2, PSMA2, PSMA4, PSMA6, PSMB9, PSMC1, PSMC3, PSMC6, PSMD11, PSMD13, PSMD14, PWP2, RAD51AP1, RAMAC,
RANBP10, RARS1, RASGEF1C, RBBP8, RBM19, RBM43, REDIC1, RELA, RET, RFC2, RFX5, RHBDD3, RHPN1, RIMS2, RNF31, RPS6KA2, RXFP1, SASS6, SCART1, SCLT1, SEC14L2, SEC14L3, SERPINB6, SERPINE2, SFR1,
SH3RF2, SHFL, SHQ1, SLC25A40, SLC26A9, SLC35B4, SLC37A4, SLC38A5, SLC38A6, SLC41A1, SLC4A1AP, SLF1, SLFN12, SLIRP, SMAGP, SMIM12, SMIM29, SNX27, SORD, SP140, SP2, SPATS2L, SPPL2A, SRRD, SSTR2,
STAP2, STK17B, SULT2B1, SUPT16H, SUPT7L, SWT1, SYT12, TBC1D1, TBC1D22B, TBP, TDRD7, TECPR2, TFF1, TFF2, THAP3, THY1, TJAP1, TJP2, TM2D2, TMEM106A, TMEM120A, TMEM132B, TMEM144, TMEM161B, TMEM208,
TMEM38B, TOMM5, TOR1B, TREML1, TRHR, TRIM22, TRIM29, TRIM31, TRIM35, TRIM46, TRIM54, TRPC4AP, TRPM7, TSPYL6, TTC1, TTC27, TTC38, TUB, TUBB2A, TUBB2B, TYMS, U2SURP, UBA7, UMPS, UQCRC2,
USP17L2, USP18, USP25, USP37, UTP3, VAC14, VCL, VDAC2, VEPH1, VEZT, VSIG10L, WASF2, WASL, WDFY1, WDFY2, XPNPEP1, ZC3HC1, ZDHHC3, ZFP41, ZFYVE26, ZMAT5, ZNF140, ZNF213, ZNF367, ZNF496,
ZNF557, ZNF625, ZNF692, ZNFX1, ZP3, ZSCAN2, ZYG11A

Down-regulated or lower (408):
HTR1D, FBXW10B, GNB1, RIC8A, SFPQ, PPP3CA, IGFLR1, FEM1B, ARHGDIB, TGFBR2, RHOA, CEP63, CYTH2, ZNF768, RASAL1, RASSF3, TBC1D9B, CAPN3, EEIG2, MOB3B, RPS4X, CD164L2, EIF2S3, NQO1, MC1R,
RPLP0, GNAO1, NAAA, MBOAT7, PLXNA1, PAK1IP1, JCHAIN, CD5, MOGS, ARMC9, ZNF142, PCNP, EML5, IFT20, GATD1, TIMP1, MTRFR, BTF3L4, UQCRHL, NAA20, POLD2, TMEM102, CERS6, ATXN7L3, TMEM267,
USP49, LCAT, FAM221B, KIT, TAS1R3, AKT1, RAB11FIP3, ELAVL1, CEP290, OSBPL8, DNAJC16, GANAB, KCNJ11, SPARC, DACH1, AFDN, KLF16, EIF3L, LOC107987479, SIAH1, ENOX2, GABARAP, GNAQ, ARL14EP, GPD1,
CCDC102A, ALPK3, CEP89, ADA2, APBB2, SS18L1, ARL6IP4, KLHL5, HNRNPAB, WDR47, CCSER1, APLP2, P4HTM, ZNF852, MEN1, EP300, PHLDA1, ARRDC2, LYZ, BLTP2, CCNI, SKI, ZMYND15, PRPF8, CTSK,
IP6K1, TOGARAM2, TMEM14B, NDUFA1, DUSP14, H2AC25, LORICRIN, GANC, LIMD2, TOMM40, NCR3LG1, NME2, VPS26B, STK38, FOXD4L3, OR56B2, SLC16A5, PTMA, TMEM273, ZNF623, MARK4, MYZAP, LRWD1, ORM2, MEF2C,
ISL2, HERC3, CYP51A1, ACAD11, STEAP1, EFHC1, KLHDC10, TIGAR, C15orf40, ITGAL, SREK1, DSG2, WNT2B, ZCCHC14, ITGAE, AKR1C8, H2BC4, FAU, DDI2, HINFP, TLR8, FAM199X, RPS28, VPS54, ANAPC5,
PHGDH, PHACTR1, RPL26, PTPRU, RNF169, UBE2R2, MYCL, CC2D2B, CPNE5, MAN2B1, CCDC81, RPL14, ABCA7, PDE3B, IKBKB, IMPDH1, FTH1, SS18, BEST1, PPP2R2D, DYNLL1, BTBD3, MAPK8IP3, RPL27A, FOXD4L6,
TRPV1, SAXO6, ZNF746, HMBOX1, LRCH3, UBE2I, SAMD1, BCS1L, RPL7, PABPC4, USF2, ACAP3, HIVEP1, SEC22C, RREB1, CYP2S1, BMP8B, RAPGEF1, CXCL16, POLD4, USP6NL, CDK13, ARSD, DNAJC12, RER1,
PIP5K1B, SMAD3, ICAM4, PRKAR1A, TG, FOXD4, RAB14, RPS12, REPS2, SPAG5, CTLA4, PCK2, DNAJC4, TAF4, SFXN3, KDM7A, TPRG1L, MEGF10, HIPK1, DNAJB2, SNRNP70, ACP6, PABPC1, ZNF862, HRAS,
KCNH3, PHF12, HGSNAT, ZNF777, SPINK9, ANO8, HOMER2, CCDC186, LPCAT4, TCTN3, RAD52, BRD3, ERP29, ANXA1, WDR19, SACM1L, GPR107, MEF2D, EPAS1, RPL13A, RPS3A, NSD2, LRFN3, DHDDS, RPL15,
KIAA0232, MICAL1, PUM2, PPP2R5B, ZSCAN21, SLC12A4, GBX1, SLC1A4, TM4SF5, RPL23, NT5DC4, CS, BMS1, SYNGAP1, ZNF398, RPL18, EIF4EBP1, MYOM1, CERK, ADO, PLEK, TMEM97, NCK1, RHOXF2B, ZNF205,
TIPE2, SDC2, CUL7, ACKR4, CUX1, AP3S1, ATP5F1E, ZNF445, MXD4, CLASP2, IQSEC2, TTC5, LOC102724560, CYP19A1, TTC9, ZXDC, ARFIP1, OAZ3, SNTA1, ZNF629, GNA13, SPATA2L, CDK2AP1, KCTD12, SSU72,
LAMB1, OAT, RPS6, THAP12, PHF2, NEURL4, PDE4D, TPD52L2, CHD4, WDR82, COXFA4L2, SEC14L1, IPMK, BRICD5, FMNL1, RYK, ENTPD1, ZFYVE21, DPEP2, NOPCHAP1, POLGARF, RPS17, MZT2B, PRDX5, PFDN5,
HNRNPL, NAPRT, P2RX5, EIF4B, ZNF35, RARRES2, MYO1F, SNAPC2, MZT2A, RPS10, CFAP126, H3-3B, ASNS, SLC13A4, PIK3CA, CSPP1, SLC71A2, SMIM10L2B, COX16, RANBP9, BTBD7, ADRA2A, ATP6V1B2, PRCD, SLC35E2B,
ERMP1, GPR31, PACS2, TRAPPC3, DTX1, RNASE6, CXCR4, TSHZ1, PNKD, INPPL1, PPP1R26, MDP1, BACC1, COMMD7, PCBP4, MCRIP2, PDE4A, WAC, SMARCC1, BAK1, ANKRD55, TRIQK, SYNJ2, INPP5E, POLR2L,
RSKR, VAMP2, CYB5D2, PIGU, CCDC112, VWA5A, CCL1, AKAP6, FNDC10, CALM1, TOR4A, MAZ, TRIM52, RBM15B, SEC62, GCLC, SAFB2, ZNG1A, SLC39A2, KLC3, KIAA0753, DCAF10, NEDD8, FAM168B, MORN4,
TNNT2, CD1E, ZBED4, LMF1, PEX5, LIMS1, MTIF2, VMO1

Gene set: GSE239898,GSE239899 1 V 0 HILTONOL HUMAN
Study: GSE239898, GSE239899
